Organism: Homo sapiens
Source: Enrichr library LINCS L1000 Chem Pert
Set type: genes differentially expressed after treatment with a drug or compound
Resource: https://clue.io/

Up-regulated or higher (78):
AASS, ABCA4, ABHD2, ADCY2, ADH5, AKT1, ALMS1, AP2S1, APC2, APEH, ARG2, ARHGAP19, ARHGEF3, ASB4, ASRGL1, ATP1A1, ATP6V0E1, BICC1, BIRC2, C11orf71, C2CD5, CAT, CCDC144A, CD40, CDC42BPA,
CDC42EP1, CDH3, CDH6, CDKN2D, CENPS, CEP76, COCH, COLGALT2, CPD, CREB1, CTF1, CUL9, CYP2W1, DCAF11, DCK, DYNC2LI1, ERAL1, FAIM, FBXL12, FLJ42627, FOXG1, GADD45B, GHR, GRID2, GRN,
GTF2H3, HSD17B11, IFNGR1, ITFG2, JPT2, JUN, MIR9-1HG, MNAT1, MTF2, NKAPD1, NPEPL1, NPM1, PAX4, PLCE1, PPM1G, PRCP, RAP1GAP, REX1BD, RPA1, RREB1, RRP1B, SIRT3, SLC25A13, SLC27A3, SMNDC1,
SNCA, STXBP2, UBE2C

Down-regulated or lower (30):
- ITGB5 (integrin subunit beta 5)
- PTK2B (protein tyrosine kinase 2 beta)
- NR0B1 (nuclear receptor subfamily 0 group B member 1)
- DICER1 (dicer 1, ribonuclease III)
- RASA1 (RAS p21 protein activator 1)
- ASGR1 (asialoglycoprotein receptor 1)
- NFIB (nuclear factor I B)
- LINC00588 (long independently transcribed non-coding RNA 588)
- GINS3 (GINS complex subunit 3)
- MELK (maternal embryonic leucine zipper kinase)
- TUBB6 (tubulin beta 6 class V)
- ERCC5 (ERCC excision repair 5, endonuclease)
- SCP2 (sterol carrier protein 2)
- NRP1 (neuropilin 1)
- CPSF1 (cleavage and polyadenylation specific factor 1)
- ANKRD36BP2 (ankyrin repeat domain 36B pseudogene 2)
- IGHM (immunoglobulin heavy constant mu)
- PVALB (parvalbumin)
- ZNF586 (zinc finger protein 586)
- DSG2 (desmoglein 2)
- CLEC16A (C-type lectin domain containing 16A)
- ATXN1 (ataxin 1)
- EGFR (epidermal growth factor receptor)
- HSPH1 (heat shock protein family H (Hsp110) member 1)
- LMX1B (LIM homeobox transcription factor 1 beta)
- AHCYL2 (adenosylhomocysteinase like 2)
- BECN1 (beclin 1)
- LILRB3 (leukocyte immunoglobulin like receptor B3)
- KRIT1 (KRIT1 ankyrin repeat containing)
- CCNL2 (cyclin L2)

Gene list: CPC012 A375 6H-BRD-K72264770-10.0
